Gene list: CRCGN016_MCF10A.TP53.M_24H:I07
Species: Homo sapiens
Database: Harmonizome dataset Carcinogenome Chemical Perturbation Carcinogenicity Signatures
Description: sulfafurazole 100.97 um perturbation at 24 h in MCF10A.TP53.M (Carcinogenome)
Set type: small molecule perturbation
Association: gene-small molecule perturbation associations by differential expression of gene following small molecule perturbation
Measurement: gene expression by L1000 assay

Increased expression (12):
- SPAG4 (sperm associated antigen 4)
- ADO (2-aminoethanethiol dioxygenase)
- CCP110 (centriolar coiled-coil protein 110)
- AGR2 (anterior gradient 2, protein disulphide isomerase family member)
- SSBP2 (single stranded DNA binding protein 2)
- SNAP25 (synaptosome associated protein 25)
- WIF1 (Wnt inhibitory factor 1)
- FKBP14 (FKBP prolyl isomerase 14)
- CEP57 (centrosomal protein 57)
- PDLIM1 (PDZ and LIM domain 1)
- ALDH1A3 (aldehyde dehydrogenase 1 family member A3)
- CHN1 (chimerin 1)

Decreased expression (13):
PUF60, WASHC4, NLRP4, TRAPPC6A, SCRIB, KIF14, MAPKAPK3, GPAA1, TRIB3, ZC3H3, NUSAP1, JRK, GSDMD
